Gene list: CRCGN011_HEPG2_24H:A10
Species: Homo sapiens
Database: Harmonizome dataset Carcinogenome Chemical Perturbation Carcinogenicity Signatures
Description: picloram, technical grade 5.13 um perturbation at 24 h in HEPG2 (Carcinogenome)
Set type: small molecule perturbation
Association: gene-small molecule perturbation associations by differential expression of gene following small molecule perturbation
Measurement: gene expression by L1000 assay

Increased expression (46):
- GPER1 (G protein-coupled estrogen receptor 1)
- ZNF589 (zinc finger protein 589)
- ABCC5 (ATP binding cassette subfamily C member 5)
- IDE (insulin degrading enzyme)
- FCHO1 (FCH and mu domain containing endocytic adaptor 1)
- UBQLN2 (ubiquilin 2)
- MAP7 (microtubule associated protein 7)
- NUDT9 (nudix hydrolase 9)
- WDTC1 (WD and tetratricopeptide repeats 1)
- TLR4 (toll like receptor 4)
- CHEK2 (checkpoint kinase 2)
- ACTMAP (actin maturation protease)
- NFATC4 (nuclear factor of activated T cells 4)
- PGLYRP4 (peptidoglycan recognition protein 4)
- MEST (mesoderm specific transcript)
- TYR (tyrosinase)
- SMAD3 (SMAD family member 3)
- TSKU (tsukushi, small leucine rich proteoglycan)
- WASF3 (WASP family member 3)
- PAF1 (PAF1 component of Paf1/RNA polymerase II complex)
- MED24 (mediator complex subunit 24)
- COQ8A (coenzyme Q8A)
- PLEKHJ1 (pleckstrin homology domain containing J1)
- UBAC1 (UBA domain containing 1)
- ARMH3 (armadillo like helical domain containing 3)
- RFNG (RFNG O-fucosylpeptide 3-beta-N-acetylglucosaminyltransferase)
- NUP62CL (nucleoporin 62 C-terminal like)
- FASTKD5 (FASTK mitochondrial RNA regulator 5)
- MTERF3 (mitochondrial transcription termination factor 3)
- SLC12A7 (solute carrier family 12 member 7)
- CNNM2 (cyclin and CBS domain divalent metal cation transport mediator 2)
- HTR3B (5-hydroxytryptamine receptor 3B)
- ENTREP1 (endosomal transmembrane epsin interactor 1)
- DNALI1 (dynein axonemal light intermediate chain 1)
- PARG (poly(ADP-ribose) glycohydrolase)
- DUS2 (dihydrouridine synthase 2)
- RMDN1 (regulator of microtubule dynamics 1)
- OR5I1 (olfactory receptor family 5 subfamily I member 1)
- MYL3 (myosin light chain 3)
- SLCO4C1 (solute carrier organic anion transporter family member 4C1)
- PTDSS1 (phosphatidylserine synthase 1)
- CPT1B (carnitine palmitoyltransferase 1B)
- ZNF507 (zinc finger protein 507)
- CYCS (cytochrome c, somatic)
- IKBKE (inhibitor of nuclear factor kappa B kinase subunit epsilon)
- GPR143 (G protein-coupled receptor 143)

Decreased expression (33):
- DHRS7 (dehydrogenase/reductase 7)
- LDHD (lactate dehydrogenase D)
- DNAJA3 (DnaJ heat shock protein family (Hsp40) member A3)
- DNM1L (dynamin 1L)
- CD320 (CD320 molecule)
- NVL (nuclear VCP like)
- EIF5 (eukaryotic translation initiation factor 5)
- PCNA (proliferating cell nuclear antigen)
- GNAS (GNAS complex locus)
- MACF1 (microtubule actin crosslinking factor 1)
- ITGB1BP1 (integrin subunit beta 1 binding protein 1)
- WASHC4 (WASH complex subunit 4)
- NGRN (neugrin, neurite outgrowth associated)
- TLCD3A (TLC domain containing 3A)
- HEATR1 (HEAT repeat containing 1)
- ACLY (ATP citrate lyase)
- SCG5 (secretogranin V)
- DDIT4 (DNA damage inducible transcript 4)
- TSPAN13 (tetraspanin 13)
- ZW10 (zw10 kinetochore protein)
- VAMP5 (vesicle associated membrane protein 5)
- ARPC5 (actin related protein 2/3 complex subunit 5)
- SSR4 (signal sequence receptor subunit 4)
- AZGP1 (alpha-2-glycoprotein 1, zinc-binding)
- PHF11 (PHD finger protein 11)
- C1QTNF3 (C1q and TNF related 3)
- AKAP11 (A-kinase anchoring protein 11)
- SQOR (sulfide quinone oxidoreductase)
- TNFRSF12A (TNF receptor superfamily member 12A)
- ORMDL2 (ORMDL sphingolipid biosynthesis regulator 2)
- MAK16 (MAK16 homolog)
- LPL (lipoprotein lipase)
- TBK1 (TANK binding kinase 1)
